Organism: Homo sapiens
Source: Enrichr library LINCS L1000 Chem Pert
Set type: genes differentially expressed after treatment with a drug or compound
Resource: https://clue.io/

Up-regulated or higher (40):
IL27RA, TCF12, NPM1, KAT7, XK, PPP1R14B, ENDOU, PTK2B, HLTF, KHDRBS3, ATP2A3, GGCX, TMEM258, IL16, KLK3, PNLIPRP2, PRY, GDI2, ADRA1A, DLGAP2, PDK3, ITGB3, CCDC91, GABBR2, IGHM,
KRIT1, RAD50, BNC2, LMO4, CLN3, ATP6V0E1, AP3S2, POLD4, ALDOB, HCG4B, MAPKBP1, FASTKD1, NRG1, RARB, NPBWR2

Down-regulated or lower (33):
- NR0B1 (nuclear receptor subfamily 0 group B member 1)
- COPS8 (COP9 signalosome subunit 8)
- CALCRL (calcitonin receptor like receptor)
- NHLRC2 (NHL repeat containing 2)
- RADX (RPA1 related single stranded DNA binding protein, X-linked)
- FGA (fibrinogen alpha chain)
- LHCGR (luteinizing hormone/choriogonadotropin receptor)
- RGS10 (regulator of G protein signaling 10)
- CLDN18 (claudin 18)
- ATP2B3 (ATPase plasma membrane Ca2+ transporting 3)
- CCL18 (C-C motif chemokine ligand 18)
- CACNB1 (calcium voltage-gated channel auxiliary subunit beta 1)
- CCHCR1 (coiled-coil alpha-helical rod protein 1)
- ACO2 (aconitase 2)
- SMYD3 (SET and MYND domain containing 3)
- ATP6V0A1 (ATPase H+ transporting V0 subunit a1)
- ITCH (itchy E3 ubiquitin protein ligase)
- ABHD6 (abhydrolase domain containing 6, acylglycerol lipase)
- ADM (adrenomedullin)
- GOSR2 (golgi SNAP receptor complex member 2)
- AP3D1 (adaptor related protein complex 3 subunit delta 1)
- ERVMER34-1 (endogenous retrovirus group MER34 member 1, envelope)
- FAM149B1 (family with sequence similarity 149 member B1)
- COMMD8 (COMM domain containing 8)
- TBC1D31 (TBC1 domain family member 31)
- ADCY2 (adenylate cyclase 2)
- HFE (homeostatic iron regulator)
- GUF1 (GTP binding elongation factor GUF1)
- ADAM17 (ADAM metallopeptidase domain 17)
- CALM1 (calmodulin 1)
- CD3E (CD3 epsilon subunit of T-cell receptor complex)
- COPZ1 (coat protein complex I subunit zeta 1)
- GRM5 (glutamate metabotropic receptor 5)

Gene set: CPC006 PC3 6H-retinoic acid-40.0
